Gene set: LJP006 BT20 3H-mitoxantrone-0.04
Species: Homo sapiens
Database: Enrichr library LINCS L1000 Chem Pert
Set type: genes differentially expressed after treatment with a drug or compound
Resource: https://clue.io/

Up-regulated or higher (11):
EDEM1 RGS2 IGFBP2 WDTC1 SYT1 DCN RRM2 KRT81 HOXC6 CSGALNACT1 SERINC5

Down-regulated or lower (25):
AZGP1, RBP1, KRT17, H2BC4, S100A2, CXCL2, MET, TCEAL9, HCAR3, SAT1, TACSTD2, ACP5, S100A7, IFITM1, NIBAN1, AQP1, AK4, LAMP2, CPVL, YWHAE, BEX4, ADO, CXCL13, IFI27, ATF3
